Silenced gene: VPS4A
Species: Homo sapiens
Database: CM4AI KOLF21J CRISPRi Gene Perturbation Atlas, Harmonizome

Up-regulated genes (264):
UBE2D4 IFI35 ADRA2A ELFN2 CBR3 CFAP52 GPR183 PAX8 GNRHR BCO2 BIRC3 MYO1A RASGRF1 PRKCD CTSF KLF9 LRRC19 KCNK9 SLC16A6 CRYBA4 WNT4 ALOXE3 ABCA9 PLEKHG1 GPRASP3
SMIM41 SLC6A1 ALDH3A1 GABRR2 FGFBP2 SLC46A3 KCNK3 TSHR TCF24 CFAP126 SMPD2 SLC22A6 LOXHD1 EFCAB9 HNF4A MRAP TIE1 MESP2 MINDY4B CERKL DKKL1 OR2A7 WDR97 TMPRSS7 MSANTD2
HSH2D SMIM45 C16orf54 GCGR STX1B C11orf96 ZNF517 HINFP LLGL2 PDE7B BNIP5 DDX60 TNFSF10 CNBD1 IGSF22 PGR KLHL17 RBM46 GFY KRTAP5-5 ZEB2 PLCZ1 CBX8 GAPDHS UPK3BL1
SCRT2 THEM6 VN1R1 PROB1 LSMEM1 MMP23B AK8 MBOAT4 ZMYND12 GRIA3 ATOH8 ADGRA1 KLF5 RAB36 RCN3 SDR9C7 SLC26A8 AIFM3 MAP7D3 SEC14L3 ARHGDIB ACAT2 OR2AT4 GAGE10 PCDHA3
PRSS21 COL11A2 POTEI HAS3 TFF3 CABP4 DPEP1 IFITM10 OTOF FBXO15 FNDC1 SPINK8 CFAP90 NUTM2G LXN DOC2B OTX1 WEE2 CCDC198 FGF17 LMNTD1 TMEM41A LONRF2 PDE4DIP MLANA
LETM2 LTBP2 CTRB1 CSF1 CACNA1F SLC26A9 NPIPB15 TTN NKX2-5 CD6 DNAH6 GRIN3A FPR1 TIGD3 MMRN2 FLACC1 PDCD1 FBXW5 WDR38 ACTMAP MXRA5 KIAA2012 INHBC ARHGAP44 PIRT
ANXA9 FGF20 CDC14B STOML1 STARD5 GSR PLXDC1 CTXN2 KCNJ4 MFSD6L CCER2 ZNF841 NHLH1 BTN1A1 MIP SFRP5 RPH3A NDUFAF5 DLK1 NTSR1 IFT70B NPFF ARSH HIGD1A CISH
USP3 IGF1 KRT15 LRP3 MAP2K4 VEGFC LMOD3 CBLN1 PYGM CYP26B1 TSPAN14 APAF1 LGALS9C NUTM1 PUS1 CFAP157 MCHR1 LOC122539214 KCNH1 HTR3C FAM186B LOC107986837 HSPB2 FBXW12 FARP1
CD1D NEK7 KLC2 UBE2L5 TTC36 MED20 REEP1 C5 IL17C MYL7 TPTE2 CATSPERQ ITGA7 ZPBP DIS3L2 ABCC9 SVOP TRPM1 SPATA16 KMO ABHD12B SPATA12 PRX DNAJB5 FGF18
HERC6 PIK3R2 ADCK5 ANXA8 TMEM238L KCNAB3 LOC124902436 ASIC4 INTS1 STYK1 MRLN FAM151B OR2A5 GFAP TMEM47 MRPS2 TFAP2E ARL5C SOAT2 BRDT GPR20 BTNL3 GSTM2 CUEDC2 SCIN
GLRA3 CREG2 SMIM1 FCSK ATOH1 GAS2 TREX2 LOC124904542 GBX1 NPIPA2 TRPV3 TIMELESS MGAT4D CCDC92B
